Gene list: CPC004 PC3 24H-rs 39604 hydrochloride-10.0
Species: Homo sapiens
Database: Enrichr library LINCS L1000 Chem Pert
Set type: genes differentially expressed after treatment with a drug or compound
Resource: https://clue.io/

Up-regulated or higher (18):
- ADARB1 (adenosine deaminase RNA specific B1)
- ALOX5AP (arachidonate 5-lipoxygenase activating protein)
- CCDC144A (coiled-coil domain containing 144A)
- CDH3 (cadherin 3)
- CEP76 (centrosomal protein 76)
- CRBN (cereblon)
- DBP (D-box binding PAR bZIP transcription factor)
- EI24 (EI24 autophagy associated transmembrane protein)
- HIC2 (HIC ZBTB transcriptional repressor 2)
- INO80B (INO80 complex subunit B)
- KATNA1 (katanin catalytic subunit A1)
- KLF9 (KLF transcription factor 9)
- MPZL1 (myelin protein zero like 1)
- NR0B1 (nuclear receptor subfamily 0 group B member 1)
- NR0B2 (nuclear receptor subfamily 0 group B member 2)
- PKLR (pyruvate kinase L/R)
- PPP2R5D (protein phosphatase 2 regulatory subunit B'delta)
- XK (X-linked Kx blood group antigen, Kell and VPS13A binding protein)

Down-regulated or lower (15):
- ACTB (actin beta)
- ADGRB1 (adhesion G protein-coupled receptor B1)
- B4GALT7 (beta-1,4-galactosyltransferase 7)
- BAHD1 (bromo adjacent homology domain containing 1)
- CEBPE (CCAAT enhancer binding protein epsilon)
- CIB2 (calcium and integrin binding family member 2)
- CLDN7 (claudin 7)
- COL8A1 (collagen type VIII alpha 1 chain)
- DHRS2 (dehydrogenase/reductase 2)
- GINS1 (GINS complex subunit 1)
- GOLPH3 (golgi phosphoprotein 3)
- PSMC6 (proteasome 26S subunit, ATPase 6)
- PVRIG (PVR related immunoglobulin domain containing)
- WDR26 (WD repeat domain 26)
- ZNF91 (zinc finger protein 91)
